Gene list: Genes Up-Regulated In HD Neurons Treated With ZFP-C Vs Control GSE127821
Species: Mus musculus
Database: Enrichr library HDSigDB Mouse 2021
Study: GSE127821
Set type: gene signatures collected for Huntington's disease research
Resource: https://www.hdinhd.org/

Genes (1045):
Hnrnpdl Dnm1l Gcnt1 Mmut Cdca7 Synpo2 Hace1 Txndc16 Med23 Frmd4a Uggt2 Scn3a Rgs14 Gins3 Dffb Snx6 Nek3 Dnajb5 Rcbtb2 Prnp Ints4 Rif1 Klf12 Stard7 Ranbp6
Mcm3 Utp25 Hs6st2 Upf3a Nfib Dennd4c Kifap3 Irf2bp2 Zfand1 Ufm1 Srpk2 Arfgap3 Msl1 Marf1 Rabep1 Cyb5b Clk4 Klf7 Sap30bp Aldh7a1 Klhl7 Pmpcb Tfap4 Ccdc90b Uri1
Kbtbd4 Rbm28 Osbpl11 Btn1a1 Upf2 Slc19a2 Wac Shoc2 Cd46 Spag5 Appbp2 Dnajc10 Cdc26 Ing1 Aldh2 Lrp2 Sri Ipo5 Pnma2 Kidins220 Cask Nus1 Stam2 Wdr35 Lox
Zbtb44 Gfm2 Gmps Kdm4c Vps50 Prmt7 Ptk2 Slc30a5 Ago4 Syt1 Rab33b Ppp1cb Zc4h2 Ubb Mid1 Zfp30 Abcd3 Ints13 Fyttd1 Atp8a1 Cul4a Pou3f3 Dennd5a Pgm1 Mynn
Fbxo21 Tmtc4 Ak5 Plppr5 Idua Ndrg4 Map3k7 Aplp2 Gnb5 Ddx25 Lrrc8d Naa35 Bbs7 Fndc3a Tdrp Rdh10 Ncoa7 Strn3 Top2a Abhd17b Cdkal1 Scfd2 Cers6 Slc19a1 Col7a1
Napg Jmjd1c Rab6a R3hcc1l Pnp Vps35 Pttg1ip Aida Plrg1 Ahctf1 Katna1 Nrep Mief1 Picalm Pnpla8 Fam219b Nectin3 Gabbr1 Fzd3 Mtf2 Lin52 Isca1 Paxbp1 Dek Slc25a13
Iqgap2 Tcf25 Dock7 Ccnl1 Dlg5 Actr1a Ap2b1 Taf9b Rbm33 Exoc1 Dcun1d2 Lrrc58 Dennd2a Ppt1 Arpc5 Gtf2ird2 Crispld1 Sin3a Mthfd1 Mtfr1 Zscan21 Ndufs2 Cntn5 Naxd Mtfr1l
Tia1 Rbmxl1 Zmym4 Psme3ip1 Cab39l Vldlr Rnf14 Tchp Wdr41 Unc80 Prpf4b Atg3 Dmtf1 Sox2 Trmt10a Nek4 Tpr Wdr1 Msantd2 Mettl3 Rabl3 Gtf3a Tmem245 Tmem47 Gpbp1
Rngtt Casd1 Spty2d1 Ppa2 Polr3b Ccdc93 Atg5 Klf11 Rab3gap2 Zfp37 Cntn4 Pnn Ppm1b Cggbp1 U2surp E2f6 Ctdspl2 Ppip5k2 Kpna1 Asb15 Cox18 Rsbn1l Ldhb Sf3b1 Bbs10
Sms Me2 Ubc Kbtbd6 Trappc8 Sbf2 Dync1li2 Mfn1 Rufy1 Vps26c Poli Med20 Pde8a Ubtd2 Eef1a1 Tarbp1 Glis3 Elovl5 Creb5 G3bp2 Ccdc82 Washc4 Copb2 Rad21 Golm2
Cdc5lrt1 Xrn2 Crb1 Pde6d Ccnt2 Flvcr1 Ubxn8 Ldb2 Eif4a2 Lmbr1 Zdhhc17 Zscan26 Ppil1 Fam161a Rbbp4 Mcm8 Prkacb Nsmce4a Mtm1 Rev3l Herc4 Mrpl35 Cplane1 Eif2ak3 Msh6
Ppp4r3a Timm10b Eed Tcap Ndc1 Lman1 Akap11 Pikfyve Atad1 Aim2 Trim36 Serbp1 Abce1 Dzip1 Gdi2 Pde8b Azi2 Arfgap2 Ptcd3 Dctn4 Thoc2l Arhgap12 Kdm3a Rgs16 Ddx31
Dcph1 Hsph1 Hdac1 Msh2 Akt2 Rb1cc1 Napb Gpat4 Rere Slc11a2 Ptar1 Ipo8 Arhgap29 Tgs1 Ppp6c Slc6a1 Slc16a1 Cep290 Pcmt1 Mindy2 Uba3 Snap91 Itga6 Tmem170b Kctd3
Zbtb11 Fam217b Kctd7 Clip4 Matr3 Cnot6 Arl6ip6 Slc17a4 Rap1gds1 Slc39a10 Eef2 Zfp64 Hsdl1 Galnt3 Bpifc Ogt Septin7 Cse1l Kif23 Zfp62 Vipas39 Fbxo34 Rbak Pgbd1 Uprt
Sgpp1 Dlat Stam Scarb2 Fbxo3 Fer Rprd1a Zcchc7 Olig2 Itga10 Taok3 Rassf2 Csnk1g3 Dmxl2 Chordc1 Chka Ctnnb1 Dppa4 Golt1b Entpd6 Ahi1 Sass6 Rab18 Cep57 Ankrd50
Rabgef1 Cand1 Rps6ka5 Fstl5 Tm9sf3 Pcmtd2 Mllt10 Sqle Ocrl Atxn3 Zdhhc22 Sorcs2 Tnrc6a Mier3 Btaf1 Phka1 Kcnj8 Snx13 Rmi1 Scn2a Zbtb6 Nup155 Rabif Arid4b Nusap1
Nup160 Zfp69 Birc2 Zmym2 Gmcl1 Ascc1 Itgb1bp1 Ndufa12 Slc37a3 Dscc1 Tnfrsf19 Rtn3 Usp28 Wdr19 Pus7 Aasdhppt Alg14 Vps45 Dhcr24 Rpl10a Vat1l Rbmx Thap1 Rad17 Drosha
Pdia6 Gad2 Kctd18 Rpl35a Coxfa4 Hmgcs1 Stag1 Cdk19 Dctd Scgb1a1 Gatm Fgfr1 Thumpd3 Mfsd8 Ddx11 Mrps11 Gcc2 Igf2bp3 Fam13c Fads1 Hnrnpd Ankrd12 Nrcam Rab14 Mkks
Caprin1 Tsn Smc6 Hadh Tmem186 Vps4b Nktr Rps6kc1 Sugp2 Kbtbd2 R3hdm1 Hmgcr Usp14 Nkrf Sumo3 Otud6b Epha7 Glud1 Armc8 Lyrm2 Park7 Ltn1 Angel2 Abcc5 Ist1
Cpe Chchd3 Srsf1 Nup133 Dhx40 Zc3h14 Ift25 Kcnd2 Heatr1 Xpo1 Prdm2 Gle1 Psap Ppp3cb Prom2 Heatr5b Rb1 Ahcy Slc1a3 Far1 Mmab Mrps27 Bcl2 Pdxdc1 Pitpnm3
Atp6v1d Cpm Heatr3 Gpr85 Sltm Rnf146 Usp32 Usp7 Grk5 Dhcr7 Pkn2 Ppp1r21 Rnf20 Rab11a Kbtbd7 Pitpnb Tmem237 Pbp2 Zmpste24 Pgm2l1 Acsl1 Arglu1 Chd1l Rgs12 Rbm5
Azin1 Ttc19 Klhl42 Scai Ndrg3 AW551984 Fez2 Nmd3 Rab5a Papss1 Ptpn12 Depdc1b Rps23 Bclaf1 Cul3 Agtpbp1 Spast Ndufs4 Sec24b Dpp8 Mob4 Pik3cb Edem3 Samtor Yme1l1
Ap1ar Ldah Nbn Mblac2 Abca5 Osgep Smarca1 Cpne3 Trim44 Klhl9 Ccdc38 Clasp1 Cep120 Ct55 Arrdc3 Fam228b Agpat4 Fdft1 Rragb Slc46a1 Pnisr Dnaaf5 Timp4 Npc1 Mapk10
Dpysl2 Dpp10 Tex10 Smyd2 Maged2 Arcn1 Hnrnpa2b1 Smu1 Exoc5 Arg2 Zfand5 Gcsam Tcf12 Rrn3 Apod Ppp4r1 Tspan6 Hmgn1 Fgfbp1 Smarcad1 Nedd4l Lyst Ung Pcdh17 Ptpro
Clasp2 Zranb2 Hadha Phip Thyn1 Rpn1 Cdk5 Naa30 Septin2 Syt4 Trappc11 Aasdh Ubr5 Sorbs2 Ddhd2 Abcf3 Nckap1 Pms1 Golga2 Magi2 Mon2 Ankrd28 Mios Zhx3 Epm2aip1
Cog3 Hdhd2 Hspa5 Kdm2b Sdha Eps15 Fancf Aggf1 Kifbp Msh5 Scyl2 Bccip Sar1a Hltf Brd7 Vps13c Piwil2 Cibar1 Cep162 Chmp3 Capn7 Swt1 Aldh18a1 Cenpf Ngly1
Pbx3 Acadsb Rmnd1 Etnk1 Acad8 Pm20d2 Mtmr9 Clpx Sacm1l Rrm1 Fdps Stx12 Tdp1 Elac2 Ints7 Rhot1 Cbx1 Tsc1 Cxcr6 Timcc Kif5b Naa16 Nek1 Ash2l Phf14
Mastl Wdr70 Mtor Pnrc2 Cyb5d1 Sox12 Brwd1 Trub1 Polr2k Ankrd6 Rictor Npas3 Ddias Armcx1 Pde4b Smad4 Dbr1 Ntm Tfrc Hbs1l Tex55 Hnrnpf Atp6v1g2 Slc30a9 Vta1
Cwf19l2 Plpp6 Fgfr2 Wdr7 Metap1 Immt Brd8 Opa1 Tro Mcm6 Fjx1 Ss18 Map4k5 Arl2bp Ldlrad3 Mrps5 Sh3yl1 St3gal5 Oga Ube2d3 Lrrd1 Rnft2 Mkrn1 Daam1 Rps6ka6
Ccdc146 Stx7 Rubcn Cmpk1 Hars2 Ddx3y Snapc3 Ndufaf6 Fmnl2 Map3k8 Ppp1cc Exoc2 Zfp28 Mtrf1 Ywhaq Zfp14 Cog6 Rnf182 Ndfip2 Plk2 Heca Cgnl1 Dhx15 Rapgef6 Atp6v1h
Acadm Pcca Krt19 Trim50 Glcci1 Ibtk Gpatch11 Large2 Chd2 C2cd5 Pacc1 Herc2 Lrrfip1 Ap3m2 Atp6ap1l Jak1 Ap5m1 Slc25a36 Sapcd1 Rxylt1 Ccng1 Ccnyl1 Tmem168 Cndp2 Chst9
Arhgap5 Slc17a5 Mlh1 Gfap Mapre1 Wdr44 Parp1 Xrcc5 Akap8 Sall1 Calcoco2 Ddx3x Srsf6 Sun1 Eif4ebp2 Ncoa3 Rpe Acly Ubr3 Vdac3 Wdfy3 Zmynd11 Elapor2 Amd1 Prps2
Rbm17 Nemf Paqr8 Canx Tmem132b Apoo Tmem97 Cadm2 Cntn6 Ap3m1 Cmbl Fhl1 Sorbs1 Twf2 Nell2 Tdg Srp72 Sec23ip Nr2c1 Rmdn1 Crebzf Luc7l3 Nin Rmp64 Gli2
Ints8 Arfip1 Fam98a Dnajc14 Psen1 Herc1 Prkd1 Naf1 Ppm1d Odf2 Utp23 Cdk1 Acat2 Mgat2 Plpbp Pabpc5 Tdp2 Ddx46 Wipi2 Crnkl1 Gtf3c3 Ankfn1 Orc3 Lysmd1 Atm
Elp1 Cdhr3 Eif4b Dnajb6 Ak3 Fam117b L2hgdh Paip2 Ube4a Stau2 Sart1 Dpy19l3 Etv1 Nfxl1 Plscr5 Wdr86 Apmap Morc3 Pacrgl Gjc1 Skp2 Pds5b Ndnf Gnai3 Cep70
Sptlc1 Stt3b Nanp Cltc Tubgcp3 Spidr Jak2 Naa25 Vps26a Acat1 Bptf Acad9 Npy2r Robo1 Ltbp1 Adamts3 Shroom2 Cenpn Mtch2 Oxnad1 Nup43 Selenot Pls1 Map9 Ppil3
Kras Nsf Lhfpl3 Fam221a Senp2 Malt1 Hp1bp3 Snx5 Wdr17 Ppp1r7 Chmp2b Cdc7 Cwc22rt1 Cep192 Ccdc66 G2e3 Senp7 Bbs9 Fam8a1 Dennd10 Lonp2 Fastkd2 Nop10 Ssr1 Trim13
Atf2 Nprl2 Foxo1 Elovl4 Htra2 Mars1 Tial1 Wdr46 Snx2 Fbxl5 Nt5c2 Phc1 Crbn Rpp40 Ptdss1 Taf1d Mphosph8 Pibf1 Stard13 Morf4l1 Mrps25 Smchd1 Pi4k2b Nol8 Anapc1
Upf3b Adam9 Pag1 Lrrc8b Them4 Srek1 Arl6 Pctp Atp6v1b2 Tmem184c Limd1 Erbin Derl1 Zdhhc13 Sptbn1 Zfp1 Cox7a2 Fuca1 Ubac2 Obi1 Zranb1 Itih2 Papola Capn2 Fgfbp3
Gspt2 Adgrg2 Fbxw11 Prmt2 Gart Abat Enpp5 Morc4 Wdr47 Trim37 Hdac9 Myh10 Auh Dcun1d4 Tmbim6 Fam25a Tbl1xr1 Plekha1 Prpsap1 Uap1 Asxl1 Pds5a Chchd2l2 Fnbp1l P4hb
Dync2i1 Ercc5 Vip Slirp B4gat1 Rad51c Casp3 Pogz Reep5 Map2k1 Ankrd26 Nhsl1 Rab11fip4 Sult1a1 Rnmt Insig2 Slc16a14 Lman2l Marchf7 Cacul1 Ranbp2 Hif1a Got2 Bub3 Btbd10
S100a14 Trim56 Sfxn1 Psmd2 Paqr3 Abi1 B3galt2 Ppp2r5c Gnpat Cep97 Cacnb4 Papolb St6galnac3 Twf1 Chml Pde2a Apc Asah1 Saraf Akap9
